Gene set: BRD-K60762818_-666_HT29_6.0_h_10.0_um
Species: Homo sapiens
Database: Harmonizome dataset LINCS L1000 CMAP Signatures of Differentially Expressed Genes for Small Molecules
Set type: small molecule perturbation
Association: gene-small molecule associations by differential expression of gene following small molecule perturbation
Measurement: gene expression by L1000 assay

Increased expression (31):
- 1060P11.3
- AGR2 (anterior gradient 2, protein disulphide isomerase family member)
- BASP1 (brain abundant membrane attached signal protein 1)
- CST1 (cystatin SN)
- CYP51A1 (cytochrome P450 family 51 subfamily A member 1)
- DDIT4 (DNA damage inducible transcript 4)
- DHCR24 (24-dehydrocholesterol reductase)
- DHCR7 (7-dehydrocholesterol reductase)
- DSP (desmoplakin)
- FDPS (farnesyl diphosphate synthase)
- FOXO3 (forkhead box O3)
- GLRX (glutaredoxin)
- HERPUD1 (homocysteine inducible ER protein with ubiquitin like domain 1)
- HMGCR (3-hydroxy-3-methylglutaryl-CoA reductase)
- HMGCS1 (3-hydroxy-3-methylglutaryl-CoA synthase 1)
- IDI1 (isopentenyl-diphosphate delta isomerase 1)
- IGFBP4 (insulin like growth factor binding protein 4)
- INSIG1 (insulin induced gene 1)
- KRT6B (keratin 6B)
- LDLR (low density lipoprotein receptor)
- LPIN1 (lipin 1)
- ME1 (malic enzyme 1)
- MSMO1 (methylsterol monooxygenase 1)
- MYO6 (myosin VI)
- NEAT1 (nuclear paraspeckle assembly transcript 1)
- NSDHL (NAD(P) dependent 3-beta-hydroxysteroid dehydrogenase NSDHL)
- SCD (stearoyl-CoA desaturase)
- SFRP4 (secreted frizzled related protein 4)
- SOX4 (SRY-box transcription factor 4)
- SQLE (squalene epoxidase)
- SQSTM1 (sequestosome 1)

Decreased expression (10):
A2M CA2 CRABP1 HSPB8 MN1 NPTX2 SCUBE2 SRSF6 STOM ZIC1
